CPC006 RMUGS 6H-hdac6 inhibitor isox-10.0
Homo sapiens, Enrichr library LINCS L1000 Chem Pert

Set type: genes differentially expressed after treatment with a drug or compound
Resource: https://clue.io/

Up-regulated or higher (129):
ABCA3, ABR, ACADL, ACSL5, ACTL7A, ADH5, AHCYL2, AKAP1, AKAP10, ALAS1, AMDHD2, ANGEL2, ANK2, ANKRA2, ANKRD10, ANXA11, APAF1, APOA1, APOE, ARHGAP11A, ARHGAP19, ARHGAP22, ARID1A, ASAP3, ASPH,
ASRGL1, ATF4, ATP6V0A2, ATRX, AURKA, AVP, BABAM2, BAIAP2, BAP1, BAX, BHMT2, BSPRY, C2orf68, C2orf72, C6orf47, C6orf62, CA4, CA5BP1, CACNA1D, CAMK2B, CAPN9, CCDC144A, CCNA1, CCR9, CD3E,
CD4, CD93, CDC40, CDKN2A, CELSR3, CERS4, CHIT1, CLCN4, CMPK1, COL18A1, COL1A1, CPNE6, CPS1, CRISP1, CTNNA1, CXCL11, DAG1, DCTD, DDR1, DDX27, DHRS12, DNAH3, DNPH1, EFR3B, EIF2B3,
EPHA3, EPOR, ESR1, ETV2, FAM120A, FBXO24, GADD45A, GOLGB1, GPER1, GULP1, GYG2, HADHA, HEMK1, HES1, HLA-C, HMOX2, HSPH1, HTR5A, IGHM, INE1, ISOC1, ITGB4, KIF15, KIR3DL1, KIT,
KNOP1, LAMA3, LONP2, MAP3K4, MELK, MICALL1, NAXD, NFKBIA, NOLC1, NOTCH1, NOTCH2, NSG2, PLS1, PROS1, PTK2B, RIPOR1, RRAGA, SDHAF3, TAF7L, TEDC2, TMEM97, UBQLN2, USP22, WASHC3, YME1L1,
ZNF451, ZNF586, ZNF821, ZNF83

Down-regulated or lower (74):
- SLC22A1 (solute carrier family 22 member 1)
- KDM4A (lysine demethylase 4A)
- ERC2 (ELKS/RAB6-interacting/CAST family member 2)
- GLRX2 (glutaredoxin 2)
- EDA2R (ectodysplasin A2 receptor)
- TM4SF1 (transmembrane 4 L six family member 1)
- JMJD6 (jumonji domain containing 6, arginine demethylase and lysine hydroxylase)
- PLSCR2 (phospholipid scramblase 2)
- SERPINB13 (serpin family B member 13)
- BTBD3 (BTB domain containing 3)
- CCDC81 (coiled-coil domain containing 81)
- SOX11 (SRY-box transcription factor 11)
- IFNA2 (interferon alpha 2)
- SPINK2 (serine peptidase inhibitor Kazal type 2)
- MNAT1 (MNAT1 component of CDK activating kinase)
- CREB3L1 (cAMP responsive element binding protein 3 like 1)
- RREB1 (ras responsive element binding protein 1)
- HEG1 (heart development protein with EGF like domains 1)
- RAB11FIP2 (RAB11 family interacting protein 2)
- ATP2C1 (ATPase secretory pathway Ca2+ transporting 1)
- ASGR1 (asialoglycoprotein receptor 1)
- MMP11 (matrix metallopeptidase 11)
- ATXN1 (ataxin 1)
- TAPBPL (TAP binding protein like)
- DPP3 (dipeptidyl peptidase 3)
- SYNRG (synergin gamma)
- DNAI2 (dynein axonemal intermediate chain 2)
- CENPE (centromere protein E)
- GNPDA1 (glucosamine-6-phosphate deaminase 1)
- DMAC2L (distal membrane arm assembly component 2 like)
- CCHCR1 (coiled-coil alpha-helical rod protein 1)
- GAS2 (growth arrest specific 2)
- NPR2 (natriuretic peptide receptor 2)
- EXO5 (exonuclease 5)
- RPAP1 (RNA polymerase II associated protein 1)
- DNAJC4 (DnaJ heat shock protein family (Hsp40) member C4)
- NQO2 (N-ribosyldihydronicotinamide:quinone dehydrogenase 2)
- OXA1L (OXA1L mitochondrial inner membrane insertase)
- TRPV6 (transient receptor potential cation channel subfamily V member 6)
- MPP3 (MAGUK p55 scaffold protein 3)
- QKI (QKI, KH domain containing RNA binding)
- TUBB6 (tubulin beta 6 class V)
- ELN (elastin)
- RGS5 (regulator of G protein signaling 5)
- RPL18 (ribosomal protein L18)
- KCND3 (potassium voltage-gated channel subfamily D member 3)
- CUL9 (cullin 9)
- LPCAT4 (lysophosphatidylcholine acyltransferase 4)
- BIRC3 (baculoviral IAP repeat containing 3)
- DAXX (death domain associated protein)
- H2BC8 (H2B clustered histone 8)
- HSPB1 (heat shock protein family B (small) member 1)
- SLC3A2 (solute carrier family 3 member 2)
- ADRB3 (adrenoceptor beta 3)
- DNAH9 (dynein axonemal heavy chain 9)
- RPA1 (replication protein A1)
- TSKU (tsukushi, small leucine rich proteoglycan)
- CYTH1 (cytohesin 1)
- MARK1 (microtubule affinity regulating kinase 1)
- MFSD1 (major facilitator superfamily domain containing 1)
- SIKE1 (suppressor of IKBKE 1)
- CDKN1C (cyclin dependent kinase inhibitor 1C)
- ABHD2 (abhydrolase domain containing 2, acylglycerol lipase)
- ADSL (adenylosuccinate lyase)
- BBS10 (Bardet-Biedl syndrome 10)
- XPNPEP2 (X-prolyl aminopeptidase 2)
- AP1M2 (adaptor related protein complex 1 subunit mu 2)
- NOC2L (NOC2 like nucleolar associated transcriptional repressor)
- RUVBL1 (RuvB like AAA ATPase 1)
- NPEPL1 (aminopeptidase like 1)
- PLXNA1 (plexin A1)
- PKLR (pyruvate kinase L/R)
- SSTR3 (somatostatin receptor 3)
- SLC29A1 (solute carrier family 29 member 1 (Augustine blood group))
